Set: CPC005 A549 6H-triamcinolone-10.0
Species: Homo sapiens
Database: Enrichr library LINCS L1000 Chem Pert
Set type: genes differentially expressed after treatment with a drug or compound
Resource: https://clue.io/

Up-regulated or higher (106):
- ABCD3 (ATP binding cassette subfamily D member 3)
- ABCF2 (ATP binding cassette subfamily F member 2)
- ACOX3 (acyl-CoA oxidase 3, pristanoyl)
- ACP5 (acid phosphatase 5, tartrate resistant)
- ADAP1 (ArfGAP with dual PH domains 1)
- ADH5 (alcohol dehydrogenase 5 (class III), chi polypeptide)
- ADRA2A (adrenoceptor alpha 2A)
- ADRA2B (adrenoceptor alpha 2B)
- AFF3 (ALF transcription elongation factor 3)
- ALDOB (aldolase, fructose-bisphosphate B)
- AMDHD2 (amidohydrolase domain containing 2)
- ANKRD34C (ankyrin repeat domain 34C)
- ANP32A (acidic nuclear phosphoprotein 32 family member A)
- AP1M2 (adaptor related protein complex 1 subunit mu 2)
- APBA1 (amyloid beta precursor protein binding family A member 1)
- APLNR (apelin receptor)
- APOE (apolipoprotein E)
- ARFIP1 (ARF interacting protein 1)
- ARHGEF2 (Rho/Rac guanine nucleotide exchange factor 2)
- ARID5B (AT-rich interaction domain 5B)
- ASB4 (ankyrin repeat and SOCS box containing 4)
- ATAT1 (alpha tubulin acetyltransferase 1)
- ATF7IP (activating transcription factor 7 interacting protein)
- ATG13 (autophagy related 13)
- ATP6AP2 (ATPase H+ transporting accessory protein 2)
- AURKA (aurora kinase A)
- AVEN (apoptosis and caspase activation inhibitor)
- BCAP29 (B cell receptor associated protein 29)
- BCL6 (BCL6 transcription repressor)
- BGN (biglycan)
- BIRC5 (baculoviral IAP repeat containing 5)
- BTBD2 (BTB domain containing 2)
- BTF3P11 (basic transcription factor 3 pseudogene 11)
- C11orf71 (chromosome 11 open reading frame 71)
- C14orf93 (chromosome 14 open reading frame 93)
- CACNG4 (calcium voltage-gated channel auxiliary subunit gamma 4)
- CACNG5 (calcium voltage-gated channel auxiliary subunit gamma 5)
- CCDC144A (coiled-coil domain containing 144A)
- CCDC59 (coiled-coil domain containing 59)
- CCHCR1 (coiled-coil alpha-helical rod protein 1)
- CCL18 (C-C motif chemokine ligand 18)
- CCL8 (C-C motif chemokine ligand 8)
- CCNB2 (cyclin B2)
- CDH6 (cadherin 6)
- CEMP1 (cementum protein 1)
- CIAPIN1 (cytokine induced apoptosis inhibitor 1)
- CLDN18 (claudin 18)
- CLOCK (clock circadian regulator)
- COLGALT2 (collagen beta(1-O)galactosyltransferase 2)
- CTSE (cathepsin E)
- CYTH1 (cytohesin 1)
- DCAF6 (DDB1 and CUL4 associated factor 6)
- DDB1 (damage specific DNA binding protein 1)
- DOC2A (double C2 domain alpha)
- DYNLL1 (dynein light chain LC8-type 1)
- DYRK1B (dual specificity tyrosine phosphorylation regulated kinase 1B)
- EDA2R (ectodysplasin A2 receptor)
- EHD2 (EH domain containing 2)
- ELAVL4 (ELAV like RNA binding protein 4)
- ERG28 (ergosterol biosynthesis 28 homolog)
- FAM184A (family with sequence similarity 184 member A)
- FBXL6 (F-box and leucine rich repeat protein 6)
- FHL1 (four and a half LIM domains 1)
- GBE1 (1,4-alpha-glucan branching enzyme 1)
- GLP2R (glucagon like peptide 2 receptor)
- GPER1 (G protein-coupled estrogen receptor 1)
- GRIK1 (glutamate ionotropic receptor kainate type subunit 1)
- H6PD (hexose-6-phosphate dehydrogenase/glucose 1-dehydrogenase)
- HDAC6 (histone deacetylase 6)
- HDGFL3 (HDGF like 3)
- HGD (homogentisate 1,2-dioxygenase)
- HNF1A (HNF1 homeobox A)
- HNRNPH2 (heterogeneous nuclear ribonucleoprotein H2)
- HS3ST3A1 (heparan sulfate-glucosamine 3-sulfotransferase 3A1)
- INTS3 (integrator complex subunit 3)
- KIF1B (kinesin family member 1B)
- KLHDC8A (kelch domain containing 8A)
- LAP3 (leucine aminopeptidase 3)
- LGI1 (leucine rich glioma inactivated 1)
- LST1 (leukocyte specific transcript 1)
- MBNL1 (muscleblind like splicing regulator 1)
- MYC (MYC proto-oncogene, bHLH transcription factor)
- NFIB (nuclear factor I B)
- NPHP1 (nephrocystin 1)
- NPHP4 (nephrocystin 4)
- NR5A2 (nuclear receptor subfamily 5 group A member 2)
- NUDT9 (nudix hydrolase 9)
- OR10J1 (olfactory receptor family 10 subfamily J member 1)
- P4HA2 (prolyl 4-hydroxylase subunit alpha 2)
- PGM5 (phosphoglucomutase 5)
- PHGDH (phosphoglycerate dehydrogenase)
- PLS1 (plastin 1)
- PRCP (prolylcarboxypeptidase)
- RASA1 (RAS p21 protein activator 1)
- RITA1 (RBPJ interacting and tubulin associated 1)
- RNH1 (ribonuclease/angiogenin inhibitor 1)
- SLC5A6 (solute carrier family 5 member 6)
- SMYD3 (SET and MYND domain containing 3)
- SORBS3 (sorbin and SH3 domain containing 3)
- SOX11 (SRY-box transcription factor 11)
- TCF12 (transcription factor 12)
- TIPARP (TCDD inducible poly(ADP-ribose) polymerase)
- TRIM13 (tripartite motif containing 13)
- UBQLN2 (ubiquilin 2)
- ZNF451 (zinc finger protein 451)
- ZNF586 (zinc finger protein 586)

Down-regulated or lower (98):
- KIAA0485
- NPR2 (natriuretic peptide receptor 2)
- EFCAB11 (EF-hand calcium binding domain 11)
- SASH3 (SAM and SH3 domain containing 3)
- ARL6IP4 (ARF like GTPase 6 interacting protein 4)
- CD36 (CD36 molecule (CD36 blood group))
- BCR (BCR activator of RhoGEF and GTPase)
- ARHGAP35 (Rho GTPase activating protein 35)
- AKT1 (AKT serine/threonine kinase 1)
- BRD3OS (BRD3 opposite strand)
- ITCH (itchy E3 ubiquitin protein ligase)
- ATP2A3 (ATPase sarcoplasmic/endoplasmic reticulum Ca2+ transporting 3)
- TGM2 (transglutaminase 2)
- ZNF787 (zinc finger protein 787)
- BLZF1 (basic leucine zipper nuclear factor 1)
- CARMIL1 (capping protein regulator and myosin 1 linker 1)
- ZSCAN16 (zinc finger and SCAN domain containing 16)
- NOX4 (NADPH oxidase 4)
- TMPO (thymopoietin)
- DDX28 (DEAD-box helicase 28)
- CDKN2D (cyclin dependent kinase inhibitor 2D)
- NRIP2 (nuclear receptor interacting protein 2)
- GGCX (gamma-glutamyl carboxylase)
- KCNJ12 (potassium inwardly rectifying channel subfamily J member 12)
- MFSD1 (major facilitator superfamily domain containing 1)
- ASAH1 (N-acylsphingosine amidohydrolase 1)
- EPAS1 (endothelial PAS domain protein 1)
- NR3C1 (nuclear receptor subfamily 3 group C member 1)
- ATG12 (autophagy related 12)
- CCDC30 (coiled-coil domain containing 30)
- ALDH3A2 (aldehyde dehydrogenase 3 family member A2)
- GOLPH3 (golgi phosphoprotein 3)
- CRBN (cereblon)
- PPP2R5D (protein phosphatase 2 regulatory subunit B'delta)
- RAC2 (Rac family small GTPase 2)
- ZSCAN12 (zinc finger and SCAN domain containing 12)
- CDK16 (cyclin dependent kinase 16)
- ANK1 (ankyrin 1)
- LRP3 (LDL receptor related protein 3)
- TAOK2 (TAO kinase 2)
- IGF2BP2 (insulin like growth factor 2 mRNA binding protein 2)
- NOS3 (nitric oxide synthase 3)
- HLA-DRA (major histocompatibility complex, class II, DR alpha)
- H2BC8 (H2B clustered histone 8)
- ZZEF1 (zinc finger ZZ-type and EF-hand domain containing 1)
- ZNHIT3 (zinc finger HIT-type containing 3)
- GOLGA2 (golgin A2)
- PMAIP1 (phorbol-12-myristate-13-acetate-induced protein 1)
- CLDN7 (claudin 7)
- ARHGEF6 (Rac/Cdc42 guanine nucleotide exchange factor 6)
- BTBD7 (BTB domain containing 7)
- GFAP (glial fibrillary acidic protein)
- API5 (apoptosis inhibitor 5)
- EMC7 (ER membrane protein complex subunit 7)
- TM2D3 (TM2 domain containing 3)
- PSMC6 (proteasome 26S subunit, ATPase 6)
- AGPAT1 (1-acylglycerol-3-phosphate O-acyltransferase 1)
- AQP1 (aquaporin 1 (Colton blood group))
- PVR (PVR cell adhesion molecule)
- WBP1L (WW domain binding protein 1 like)
- HTR3A (5-hydroxytryptamine receptor 3A)
- AGPAT4 (1-acylglycerol-3-phosphate O-acyltransferase 4)
- IDUA (alpha-L-iduronidase)
- SH3BP5 (SH3 domain binding protein 5)
- LDHC (lactate dehydrogenase C)
- TGM1 (transglutaminase 1)
- C6orf62 (chromosome 6 open reading frame 62)
- ZNF79 (zinc finger protein 79)
- XBP1 (X-box binding protein 1)
- GYG2 (glycogenin 2)
- NPY4R (neuropeptide Y receptor Y4)
- FDFT1 (farnesyl-diphosphate farnesyltransferase 1)
- PGGT1B (protein geranylgeranyltransferase type I subunit beta)
- ZNHIT2 (zinc finger HIT-type containing 2)
- ZNHIT6 (zinc finger HIT-type containing 6)
- TCF21 (transcription factor 21)
- TAPBPL (TAP binding protein like)
- INAVA (innate immunity activator)
- PROS1 (protein S)
- FRY (FRY microtubule binding protein)
- NMT1 (N-myristoyltransferase 1)
- IL27RA (interleukin 27 receptor subunit alpha)
- ERGIC3 (ERGIC and golgi 3)
- ZNF783 (zinc finger protein 783)
- OGDH (oxoglutarate dehydrogenase)
- AAK1 (AP2 associated kinase 1)
- ABHD6 (abhydrolase domain containing 6, acylglycerol lipase)
- CCKAR (cholecystokinin A receptor)
- DCAF8 (DDB1 and CUL4 associated factor 8)
- BHLHE40 (basic helix-loop-helix family member e40)
- NRIP3 (nuclear receptor interacting protein 3)
- ABCA6 (ATP binding cassette subfamily A member 6)
- AGPAT3 (1-acylglycerol-3-phosphate O-acyltransferase 3)
- ZYX (zyxin)
- AP3S2 (adaptor related protein complex 3 subunit sigma 2)
- XPNPEP2 (X-prolyl aminopeptidase 2)
- NPR1 (natriuretic peptide receptor 1)
- CDHR1 (cadherin related family member 1)
